Astrocyte-specific Genes PMID15155908
Mus musculus, Enrichr library HDSigDB Mouse 2021

Study: PMID:15155908
Set type: gene signatures collected for Huntington's disease research
Resource: https://www.hdinhd.org/

Genes (24):
Ndrg2, Id3, Thrsp, Pygb, Dag1, Dbi, Sparcl1, Gfap, Lap3, Aqp4, Csrp1, Clu, Bcan, Gja1, Cd81, Vcam1, Fabp5, Prdx6, Gstm2, Pla2g7, Gsn, Aldoc, Cst3, Apoe
